Set: BRD-K25736729
Species: Homo sapiens
Database: Harmonizome dataset LINCS L1000 CMAP Chemical Perturbation Consensus Signatures
Set type: small molecule perturbation
Association: gene-small molecule associations by differential expression of gene following small molecule perturbation
Measurement: gene expression by L1000 assay

Increased expression (28):
- RPS6 (ribosomal protein S6)
- WHR1 (winged helix repair factor 1)
- RPL11 (ribosomal protein L11)
- RPL3 (ribosomal protein L3)
- AVPR1B (arginine vasopressin receptor 1B)
- MTARC1 (mitochondrial amidoxime reducing component 1)
- RPL6 (ribosomal protein L6)
- RPL18 (ribosomal protein L18)
- MYO7A (myosin VIIA)
- DAB1 (DAB adaptor protein 1)
- RPL13A (ribosomal protein L13a)
- RPS3 (ribosomal protein S3)
- FAM32A (family with sequence similarity 32 member A)
- CFL1 (cofilin 1)
- SPTBN5 (spectrin beta, non-erythrocytic 5)
- RAB35 (RAB35, member RAS oncogene family)
- ARHGAP35 (Rho GTPase activating protein 35)
- RXRA (retinoid X receptor alpha)
- RPL35 (ribosomal protein L35)
- RPL8 (ribosomal protein L8)
- DNAAF8 (dynein axonemal assembly factor 8)
- NCR2 (natural cytotoxicity triggering receptor 2)
- NFRKB (nuclear factor related to kappaB binding protein)
- KRTAP5-8 (keratin associated protein 5-8)
- BHMT2 (betaine--homocysteine S-methyltransferase 2)
- RPL4 (ribosomal protein L4)
- PIGO (phosphatidylinositol glycan anchor biosynthesis class O)
- GDF5 (growth differentiation factor 5)

Decreased expression (18):
POLR2I, TMEM147, RPGRIP1L, MYLK3, COX6B1, MT2A, FXYD3, GPATCH1, QPCT, ANKRD27, PTGER2, IFT70A, ATG16L1, RBM42, NDUFB11, SHCBP1, NDUFAF5, NPY2R
